Pravastatin (sodium)_NCI-H2347
Homo sapiens, Harmonizome dataset Tahoe Therapeutics Tahoe 100M Perturbation Atlas

Pravastatin (sodium) perturbation in NCI-H2347 cell line (Tahoe Therapeutics)

Set type: drug perturbation
Association: gene-drug perturbation associations by differential expression of gene following drug perturbation
Measurement: gene expression by RNA-seq

Increased expression (100):
- HSPA5 (heat shock protein family A (Hsp70) member 5)
- ASPH (aspartate beta-hydroxylase)
- HSP90B1 (heat shock protein 90 beta family member 1)
- NDRG1 (N-myc downstream regulated 1)
- S100A6 (S100 calcium binding protein A6)
- NPM1 (nucleophosmin 1)
- HSP90AB1 (heat shock protein 90 alpha family class B member 1)
- TOP2A (DNA topoisomerase II alpha)
- ERO1A (endoplasmic reticulum oxidoreductase 1 alpha)
- ZFP36L1 (ZFP36 like 1 zinc finger CCCH-type)
- BHLHE40 (basic helix-loop-helix family member e40)
- NAMPT (nicotinamide phosphoribosyltransferase)
- HNRNPA2B1 (heterogeneous nuclear ribonucleoprotein A2/B1)
- RPS12 (ribosomal protein S12)
- RACK1 (receptor for activated C kinase 1)
- CTNNB1 (catenin beta 1)
- MT2A (metallothionein 2A)
- HIF1A (hypoxia inducible factor 1 subunit alpha)
- RPS3 (ribosomal protein S3)
- SDC4 (syndecan 4)
- ELL2 (elongation factor for RNA polymerase II 2)
- RPS19 (ribosomal protein S19)
- UBA6 (ubiquitin like modifier activating enzyme 6)
- HSP90AA1 (heat shock protein 90 alpha family class A member 1)
- RPL23 (ribosomal protein L23)
- NUCKS1 (nuclear casein kinase and cyclin dependent kinase substrate 1)
- CD46 (CD46 molecule)
- NAP1L1 (nucleosome assembly protein 1 like 1)
- CALM2 (calmodulin 2)
- GPRC5A (G protein-coupled receptor class C group 5 member A)
- MYL6 (myosin light chain 6)
- LAMB3 (laminin subunit beta 3)
- CBX3 (chromobox 3)
- MYH9 (myosin heavy chain 9)
- TFG (trafficking from ER to golgi regulator)
- RAD21 (RAD21 cohesin complex component)
- DCBLD2 (discoidin, CUB and LCCL domain containing 2)
- EIF4G2 (eukaryotic translation initiation factor 4 gamma 2)
- TMSB4X (thymosin beta 4 X-linked)
- DUSP6 (dual specificity phosphatase 6)
- ARRDC3 (arrestin domain containing 3)
- RPLP1 (ribosomal protein lateral stalk subunit P1)
- RPL4 (ribosomal protein L4)
- PLOD2 (procollagen-lysine,2-oxoglutarate 5-dioxygenase 2)
- GPX4 (glutathione peroxidase 4)
- MSMO1 (methylsterol monooxygenase 1)
- RNF145 (ring finger protein 145)
- TMSB10 (thymosin beta 10)
- HMGB2 (high mobility group box 2)
- RPS17 (ribosomal protein S17)
- ATP1B1 (ATPase Na+/K+ transporting subunit beta 1)
- TXNRD1 (thioredoxin reductase 1)
- TAF1D (TATA-box binding protein associated factor, RNA polymerase I subunit D)
- UGCG (UDP-glucose ceramide glucosyltransferase)
- BNIP3L (BCL2 interacting protein 3 like)
- RPL37A (ribosomal protein L37a)
- AREG (amphiregulin)
- NFKBIA (NFKB inhibitor alpha)
- RPL26 (ribosomal protein L26)
- MSN (moesin)
- RPL5 (ribosomal protein L5)
- PDIA6 (protein disulfide isomerase family A member 6)
- LDHA (lactate dehydrogenase A)
- DDIT4 (DNA damage inducible transcript 4)
- HNRNPH1 (heterogeneous nuclear ribonucleoprotein H1)
- ITGB1 (integrin subunit beta 1)
- HNRNPA1 (heterogeneous nuclear ribonucleoprotein A1)
- RPL18 (ribosomal protein L18)
- NCKAP1 (NCK associated protein 1)
- RPLP0 (ribosomal protein lateral stalk subunit P0)
- SLC5A3 (solute carrier family 5 member 3)
- ANXA5 (annexin A5)
- FAM162A (family with sequence similarity 162 member A)
- YBX1 (Y-box binding protein 1)
- RPL30 (ribosomal protein L30)
- TOP1 (DNA topoisomerase I)
- RPS6 (ribosomal protein S6)
- TRIO (trio Rho guanine nucleotide exchange factor)
- PTP4A2 (protein tyrosine phosphatase 4A2)
- RPS8 (ribosomal protein S8)
- PCBP2 (poly(rC) binding protein 2)
- CALR (calreticulin)
- AHNAK (AHNAK nucleoprotein)
- ERRFI1 (ERBB receptor feedback inhibitor 1)
- MAL2 (mal, T cell differentiation protein 2)
- APLP2 (amyloid beta precursor like protein 2)
- SQSTM1 (sequestosome 1)
- RPL32 (ribosomal protein L32)
- NUP58 (nucleoporin 58)
- FAM3C (FAM3 metabolism regulating signaling molecule C)
- FXR1 (FMR1 autosomal homolog 1)
- KTN1 (kinectin 1)
- SEPTIN7 (septin 7)
- HSPA8 (heat shock protein family A (Hsp70) member 8)
- STARD4 (StAR related lipid transfer domain containing 4)
- MIER1 (MIER1 transcriptional regulator)
- RPS4X (ribosomal protein S4 X-linked)
- CCNL1 (cyclin L1)
- TUBA1B (tubulin alpha 1b)
- GARS1 (glycyl-tRNA synthetase 1)

Decreased expression (100):
- ACTG1 (actin gamma 1)
- GAPDH (glyceraldehyde-3-phosphate dehydrogenase)
- LIMCH1 (LIM and calponin homology domains 1)
- SAMD4A (sterile alpha motif domain containing 4A)
- EXT1 (exostosin glycosyltransferase 1)
- LPP (LIM domain containing preferred translocation partner in lipoma)
- ZSWIM6 (zinc finger SWIM-type containing 6)
- IGFBP3 (insulin like growth factor binding protein 3)
- RAB7A (RAB7A, member RAS oncogene family)
- FBXO32 (F-box protein 32)
- ERBIN (erbb2 interacting protein)
- TM4SF1 (transmembrane 4 L six family member 1)
- ABL2 (ABL proto-oncogene 2, non-receptor tyrosine kinase)
- GOLGB1 (golgin B1)
- SEC31A (SEC31 homolog A, COPII component)
- MAP3K13 (mitogen-activated protein kinase kinase kinase 13)
- HLA-A (major histocompatibility complex, class I, A)
- MYO1E (myosin IE)
- UBE2H (ubiquitin conjugating enzyme E2 H)
- CCND1 (cyclin D1)
- PDLIM5 (PDZ and LIM domain 5)
- ARID4B (AT-rich interaction domain 4B)
- FBXO11 (F-box protein 11)
- POTEF (POTE ankyrin domain family member F)
- KDM5B (lysine demethylase 5B)
- MCU (mitochondrial calcium uniporter)
- RAB11FIP1 (RAB11 family interacting protein 1)
- BLZF1 (basic leucine zipper nuclear factor 1)
- PTMA (prothymosin alpha)
- TPM4 (tropomyosin 4)
- FTL (ferritin light chain)
- ARIH1 (ariadne RBR E3 ubiquitin protein ligase 1)
- ANKRD17 (ankyrin repeat domain 17)
- WASF2 (WASP family member 2)
- VCL (vinculin)
- ASH1L (ASH1 like histone lysine methyltransferase)
- FNIP1 (folliculin interacting protein 1)
- EFNA5 (ephrin A5)
- HLA-B (major histocompatibility complex, class I, B)
- SETD5 (SET domain containing 5)
- CSNK1A1 (casein kinase 1 alpha 1)
- GFPT1 (glutamine--fructose-6-phosphate transaminase 1)
- ANKHD1 (ankyrin repeat and KH domain containing 1)
- ZBTB20 (zinc finger and BTB domain containing 20)
- PABPC1 (poly(A) binding protein cytoplasmic 1)
- PPP1R13B (protein phosphatase 1 regulatory subunit 13B)
- CEP350 (centrosomal protein 350)
- MAP4 (microtubule associated protein 4)
- RAI14 (retinoic acid induced 14)
- AP3B1 (adaptor related protein complex 3 subunit beta 1)
- SH3KBP1 (SH3 domain containing kinase binding protein 1)
- POLR2A (RNA polymerase II subunit A)
- RAB1A (RAB1A, member RAS oncogene family)
- RASAL2 (RAS protein activator like 2)
- COPB1 (coat protein complex I subunit beta 1)
- RNF213 (ring finger protein 213)
- KDM2A (lysine demethylase 2A)
- TTC3 (tetratricopeptide repeat domain 3)
- KLHL24 (kelch like family member 24)
- JMJD1C (jumonji domain containing 1C)
- MX2 (MX dynamin like GTPase 2)
- FTH1 (ferritin heavy chain 1)
- CDK13 (cyclin dependent kinase 13)
- ANXA2 (annexin A2)
- EIF1 (eukaryotic translation initiation factor 1)
- PPP2R3A (protein phosphatase 2 regulatory subunit B''alpha)
- AOPEP (aminopeptidase O (putative))
- ARHGAP20 (Rho GTPase activating protein 20)
- ATOSA (atos homolog A)
- PALLD (palladin, cytoskeletal associated protein)
- FN1 (fibronectin 1)
- HDLBP (high density lipoprotein binding protein)
- ENO2 (enolase 2)
- RAB5A (RAB5A, member RAS oncogene family)
- ZC3HAV1 (zinc finger CCCH-type containing, antiviral 1)
- MAML2 (mastermind like transcriptional coactivator 2)
- MON2 (MON2 regulator of endosome-to-Golgi trafficking)
- NIPBL (NIPBL cohesin loading factor)
- F3 (coagulation factor III, tissue factor)
- NF1 (neurofibromin 1)
- ZFAND3 (zinc finger AN1-type containing 3)
- ARF1 (ARF GTPase 1)
- HSPB1 (heat shock protein family B (small) member 1)
- FBXL2 (F-box and leucine rich repeat protein 2)
- FBXO34 (F-box protein 34)
- PPFIA1 (PPFI scaffold protein A1)
- SMURF2 (SMAD specific E3 ubiquitin protein ligase 2)
- RABGEF1 (RAB guanine nucleotide exchange factor 1)
- TANC2 (tetratricopeptide repeat, ankyrin repeat and coiled-coil containing 2)
- TIMP2 (TIMP metallopeptidase inhibitor 2)
- FNBP4 (formin binding protein 4)
- AFF1 (ALF transcription elongation factor 1)
- ARHGEF3 (Rho guanine nucleotide exchange factor 3)
- YY1 (YY1 transcription factor)
- IQGAP1 (IQ motif containing GTPase activating protein 1)
- CTSB (cathepsin B)
- KMT2C (lysine methyltransferase 2C)
- WARS1 (tryptophanyl-tRNA synthetase 1)
- CD55 (CD55 molecule (Cromer blood group))
- RBM39 (RNA binding motif protein 39)
